K562 LINIFANIB 1ΜM 24H
Homo sapiens, Enrichr library Sciplex Drug Perturbation Signatures 2025

Set type: genes differentially expressed after treatment with a drug or compound
Resource: https://jaspar.elixir.no/

Up-regulated or higher (497):
AARS1, ABCC1, ABCC4, ACSS2, ACTR3B, ACTR6, ADAM10, ADGRV1, ADNP, AGPAT1, AHCTF1, AHCYL2, AK3, ALKBH5, AMMECR1, ANAPC16, ANAPC5, ANKRD13D, ANKRD28, ANO10, ANO6, AQR, ARF4, ARHGAP15, ARHGAP21,
ARHGAP6, ARL8B, ATE1, ATN1, ATP2B1, ATP5F1A, ATP9B, ATXN7L1, AURKA, AVL9, BABAM2, BACH2, BAZ2A, BCAS3, BCAT1, BCL11B, BCL6, BCR, BLCAP, BLTP3A, BMP2K, BRCA1, BRD4, BRI3BP, BRIP1,
BSDC1, BSG, BTBD2, BUB1, CALU, CANX, CBFA2T2, CCDC47, CCSER2, CD164, CD2AP, CD44, CD46, CDC27, CDC37, CDC42SE2, CDH12, CDK19, CDK6, CENPC, CENPP, CEP192, CEP290, CERS2, CFAP97,
CHD4, CHML, CMBL, CMIP, CMSS1, CMTM6, CNKSR3, CNOT1, COPB2, COX6A1, COX7A2, CREB3L2, CREBBP, CRKL, CSTPP1, DDX17, DEK, DFFA, DGCR8, DHCR7, DIAPH1, DIP2A, DLGAP5, DMXL1, DNAAF9,
DNAJC1, DNAJC11, DNAJC5, DNAJC7, DNAJC9, DSCAM, DUS3L, DYNLL1, E2F3, E2F7, ECE1, EDC3, EEF1A2, EEF2, EEIG2, EFR3A, EHBP1, EIF2AK1, EIF3K, EIF4G1, EIF4G3, ELOVL6, ELOVL7, EMP2, ENOSF1,
ENSA, EP300, EP400, EPRS1, ERBIN, ERP44, ESYT2, ETV3, EXOC6, FAM120B, FAM13A, FASN, FBXL20, FBXO11, FHIT, FNDC3B, FOXP1, FOXRED1, FTL, FUS, GALM, GALNT10, GALNT2, GATA1, GDA,
GK, GLB1, GPBP1, GPD2, GRB10, GRID1, GRIN2D, GSE1, GTF2IRD1, GTF3C2, H1-2, H2AC6, H2AZ1, HAUS6, HBG1, HBG2, HBZ, HELQ, HIPK2, HMGCR, HMGCS1, HMOX2, HNRNPA1, HNRNPK, HNRNPU,
HOOK3, HS3ST3A1, HSP90B1, HSPA4, HSPA5, HUWE1, HYCC2, IARS1, IGF1R, IGF2BP3, IL17RA, INTS1, INTS7, INVS, IP6K1, IRF3, ITGA5, JARID2, JMJD1C, KAT6A, KDM3A, KDM4C, KDM6A, KIF13B, KLHDC10,
KLHDC4, KMT2A, KMT2C, KMT2D, KPNA1, KPNB1, KRIT1, KRT19, KTN1, LAMP1, LARP1, LATS1, LDB2, LDHD, LEPROT, LIN9, LLGL2, LMAN1, LMNA, LNPEP, LOC112694756, LOXL2, LRPPRC, LTBP1, LYPLA1,
MACO1, MACROD2, MALRD1, MAN1A1, MAP2K1, MAP3K5, MARCHF6, MARCHF7, MCAM, MCM3, MCU, MDK, MDN1, MECP2, MED13, MED15, MEF2A, MEIOB, METAP2, METTL5, MFGE8, MICU2, MLLT10, MMP12, MOSMO,
MRPS5, MTDH, MTHFR, MTPN, MYCBP2, MYH10, MYO18B, MYO9B, MZF1, N4BP1, N4BP2, NCAPD2, NCAPG2, NCBP3, NCOR1, NEBL, NFE2L1, NKTR, NQO2, NRIP1, NSD2, NSMCE2, NT5C3A, NUP160, NVL,
OGA, P4HA1, P4HB, PABPC4, PAN3, PARD6B, PARPBP, PCCB, PDE7A, PDIA6, PDZD8, PFKFB4, PHF21A, PHF3, PHGDH, PHIP, PHYKPL, PIBF1, PICALM, PIK3CB, PKM, PKN1, PLAGL1, PLCL1, PLEKHA5,
PMM2, POLA1, POLH, POTEF, PPID, PPIG, PPIL4, PPP1R12B, PRAME, PRC1, PRDM2, PRELID2, PRICKLE3, PRKAR2B, PRKRIP1, PRP4K, PRRC1, PSMD1, PSMD4, PTK2B, PUM2, QKI, QPRT, R3HDM2, RAB11FIP1,
RAB27A, RAB2A, RAB3GAP2, RABEP1, RAI14, RANBP2, RAP1A, RARS1, RAVER1, RB1CC1, RBM39, RC3H2, RECQL, RELN, RERE, RESF1, REV1, RHAG, RHOBTB3, RICTOR, RNF24, ROCK2, RORA, RPF2, RPL10A,
RPL12, RPL14, RPL23, RPL34, RPL35A, RPL37, RPL39, RPL4, RPL5, RPLP1, RPN2, RPS13, RPS18, RPS2, RPS27A, RPS29, RPS3, RPS6, RPS6KA5, RPS9, RTN4, RUNX1, SAMD4A, SAPCD2, SBNO1,
SCAF11, SCD, SDHB, SEC61A1, SEMA3C, SEPTIN6, SERTAD2, SF3B3, SF3B5, SFMBT2, SFPQ, SGMS1, SIL1, SIMC1, SINHCAF, SIRAL2, SKA3, SLC1A5, SLC25A12, SLC25A37, SLC39A6, SLC5A3, SLC6A6, SLC6A8, SLC7A5,
SLF1, SND1, SNX4, SORCS1, SOS1, SPAG9, SPPL2A, SPRED2, SPTA1, SREBF2, SRGN, SRPK1, SRRM2, SRSF10, STAT5A, STAU2, STON2, STRBP, STRN3, STX8, STXBP1, STXBP5, SYBU, SYK, SYNJ1,
SYNJ2, TACC3, TANGO2, TANK, TAOK3, TAPBP, TAPT1, TATDN1, TBC1D22A, TBCE, TBCK, TDRD3, TFDP2, TFPI, TFRC, THADA, THRAP3, THSD4, TICRR, TIMM17A, TIMM23, TIMP1, TMBIM6, TMEM165, TMEM245,
TMEM41A, TMEM59, TMEM63A, TNPO3, TOP2A, TP53BP1, TPGS2, TRAF3, TRIM27, TSC1, TSC2, TTF1, TUBB, TXNDC11, UBB, UBE2D3, UBE2K, UBE2L3, UBE2M, UBR3, UCK2, UNK, UQCC2, URB1, USP1,
USP6NL, USP9X, VWA8, WASL, WDFY2, WDPCP, WDR43, WDR70, WRN, WSB1, WT1, WWP1, YWHAQ, ZBTB44, ZDHHC14, ZEB2, ZFC3H1, ZMYM2, ZMYND8, ZNF121, ZNF652, ZNF800

Down-regulated or lower (500):
DENND1A, ZNF518A, CLASP1, OCIAD1, PROC, REST, MICAL3, PHB2, TMEM131L, KHDRBS1, FAM13B, AAK1, TMEM181, TPM4, SPRED1, SON, ERMAP, WWOX, DIS3L2, CELF1, PRKAR1B, UBXN7, GTF2F2, KLHL23, METTL15,
USP32, KLHL22, TMEM209, PDS5A, ARID4B, PCSK6, KPNA4, TOP1, GALNT15, FBXO22, RPLP2, EPB41, RNF213, SMC1A, ATP1B3, SNTA1, NDUFS1, XPR1, CCNL2, RPS5, RIC8B, FBH1, NFYC, HPCAL1, UBE4B,
MFN2, AP3D1, CWF19L2, PRDX4, ANTXR2, SEPTIN9, ESRRB, PSME4, OSBPL9, TSPAN14, PPP6R2, ANKRD17, KIF14, LIMS1, TUT7, SNX29, TAF8, ABHD2, PUM1, ZNF609, TNRC18, MUSK, NIPAL3, AP2S1, ARHGEF11,
GARRE1, RANBP9, GMDS, PNN, SUSD1, DARS1, SS18L1, CUX1, PDCD6, GDI2, RBSN, MADD, ZCCHC7, KIF21A, YY1, QSER1, HLCS, PIK3C2A, ALDH1A2, KIF13A, PRKAA1, RAB10, CCT6A, NFAT5, TRMT1L,
JAK2, DLGAP4, SMIM44, SLA2, HSPG2, KANSL1, LRP10, CTDSPL, MRPL13, CCDC18, H4C3, MFSD11, NOL11, PPP1R12A, EXT1, UIMC1, EZH2, IMMP1L, HSPA8, DNM1L, ZYG11B, PTH2R, RALY, PRKCI, CAPZA1,
RAB35, GSTP1, SLC38A1, VCL, GBE1, PAAF1, BCL2L1, SMCHD1, LRRC8B, PTGES2, ACTR3, DDX50, HSP90AA1, MAP3K20, MVD, OSBPL8, PKN2, CHCHD3, USP48, AKAP11, SMYD3, GOT2, CDK17, SMAD3, PKIB,
EIF2S1, MKLN1, NT5C2, TMEM87A, SCFD2, CTDSPL2, H2AZ2, FAM222B, MCM3AP, UBR2, UBE2E3, VTA1, SLC25A21, NUP155, UNC13B, ZNF480, TMEM120B, ABCF1, QRSL1, MAML2, PGRMC2, ANKIB1, TAB2, VEZT, KMT2E,
EIF3I, GIPR, VPS35, XKR3, KIF20B, KATNBL1, SLC20A2, RO60, UBAP2L, ACO2, KIF2A, MAP4K4, PRRC2A, ZBTB38, SAMSN1, ATP2A2, CCM2, LRRC69, YLPM1, DPM1, PCDH9, FRRS1, MAGT1, SFXN5, BLVRB,
YES1, SBF2, MRPS27, RANGAP1, CHD9, PPA2, ITFG1, CTPS2, KIZ, RPS6KA3, MEIS2, SCAND3, CDYL, FNDC3A, KLHL20, WDR33, TRRAP, CHEK2, DENND5A, RBL1, FBXO46, CDC14A, PCM1, DOCK11, RINT1,
EGLN1, FDFT1, BAZ2B, STT3B, ACTG1, SUPT6H, NHP2, GCLM, HERC1, NUDT5, GPHN, TERF2, CAPZB, SOX6, NAA15, HNRNPD, SMC6, TRIM33, NDUFS5, RIPOR3, GOLIM4, PUS7, TTLL10, CALN1, COA7,
CDC73, CAMK2G, USP8, TET3, BLM, ETV6, NALF1, DAPK1, FKBP5, PPP2R5E, OPA3, SOD2, SELENOF, MAPK1, RCC1, PRKCSH, PRKCB, PLD3, FBXO17, KDM5B, TRPC4AP, ILRUN, UGGT2, GALK2, TBC1D22B,
UBA52, RAD23B, DIAPH3, RHBDD2, SLC13A3, QPCTL, WWC2, TBL1XR1, TTC28, MEF2C, TAF2, HECTD4, RPS6KC1, TENT2, KCMF1, CUL5, KCNMB3, CDKAL1, TUBB6, TTC1, TNKS, EZR, R3HDM1, JADE1, POM121,
NASP, NSRP1, ORC3, AFF4, SEC14L1, ATG7, TRIP12, SPIDR, TRIM38, CEP85L, RBBP6, HNRNPF, TTC27, EEF1D, VPS13D, SEC23IP, COA1, SPIRE1, RHCE, LRRFIP2, BRAF, NUCKS1, MAPK8IP3, COMT, FAF1,
CELF2, CCNI, FLNC, REPS1, NDUFAF6, SETX, DYM, TNIK, UBR1, CPPED1, HNRNPA3, GAPVD1, CCDC91, DDHD1, MYO1D, RPS17, METTL6, KAT2B, GLUL, DDX56, MAN1A2, KIAA1958, PSMA1, WASF2, CAB39,
TAF15, RPS19, HNRNPC, CPEB4, MARK3, DGLUCY, USP14, SIRT2, HERC4, GPC5, TMSB10, ERI1, MYDGF, AMBRA1, TFCP2, RCC1L, RPL28, SUMF2, EYA3, USP25, SLC2A3, TNRC6A, NARS2, SLMAP, DRC8,
TLK2, ASH2L, DCTN4, METTL16, PIP5K1A, LCOR, CCAR1, ELP4, STK24, TSLIG1, KSR1, ZNF207, TRAPPC8, TANC2, CCDC88A, UBE2R2, AGO3, YWHAZ, PPP2R3C, NRF1, RTF1, POM121C, ST3GAL3, GFPT1, CCNC,
PCED1B, RANBP10, DHX9, ZSCAN5A, EPC2, SPCS2, ASPH, TMEM117, NFATC3, BMPR2, NUP214, AP3B1, CLYBL, GOLM2, AFG2A, GRSF1, LRP5, ASAH1, AKAP8, BPTF, PPM1B, ADGRE2, LRIF1, SCN9A, FBXL17,
EXOC3L2, NOL9, HDLBP, AFF1, CCND3, ARB2A, ERGIC1, PPIB, RNF217, FBXO42, ST8SIA6, PDLIM5, ARID1B, ZFPM2, KRTAP11-1, CKAP5, SLC16A1, SDCCAG8, RCSD1, KPNA6, DSTYK, PCSK7, MTMR12, GRB2, IGF2R,
ANK3, PHACTR4, PPP2R5C, ARHGAP24, GSPT1, STX12, SLC7A6, SLC30A7, ZNF398, IPO7, ST6GAL1, N4BP2L2, BIRC6, SCMH1, IBTK, CHST11, CAND1, MTM1, FASTKD1, CMTM4, MPZL1, NSUN6, H2BC11, ACTN4, CBX5,
TNPO2, RBBP4, UGDH, SUPT3H, NIPBL, MFHAS1, MAPKAP1, UBE2J2, MYO3B, PRRC2C, TMEM127, PTGER3, FBXL13, PXDN, RTN3, FGF13, ILF3, PDIA3, SERPINA2, ZNF638, ANXA7, ZNF292, WDR44, CLN6, USP34
